# CPC014 VCAP 24H-s1222-10.0

Organism: Homo sapiens
Source: Enrichr library LINCS L1000 Chem Pert
Set type: genes differentially expressed after treatment with a drug or compound
Resource: https://clue.io/

Up-regulated or higher (37):
ARHGEF3, PTPN22, ALG12, BHLHE40, PROS1, H2BC8, CCNA2, MNAT1, SOS2, TAF1D, ACTL8, LGI1, ARID5B, RPA1, BET1, ITGB5, CAPN1, CHRNA4, TRAPPC6A, BLCAP, CYP2R1, CAMK2B, BABAM2, CFH, CAPN10,
NPRL3, ETV2, KLHL20, RBPMS, HCCS, GRM4, ADAMTS8, RTN3, PROM1, DNMT3L, CLINT1, ADCYAP1

Down-regulated or lower (108):
CDKN2D, C7, ABCC6, ATP8B4, CRYBB1, DDX5, CALR, PSMG1, MYL9, GPX1, EPS8L2, BATF, CLTCL1, ATOX1, OXCT1, AMH, LHCGR, CTTN, PTK2, ARID5A, CNOT4, CDC25A, ARL1, C2CD2, RRP8,
ATP7A, PSME2, DUSP3, FOLH1, CAPNS1, HSPA1A, CRK, CREBL2, ACTR5, COASY, TIMM17B, CCNC, GPX7, ALDOA, BMP1, CDC16, ESRRA, HLA-DRA, SPTAN1, ANKRD36BP2, CETN3, LAGE3, H2AC6, BCL6, GPATCH1,
KDSR, ADRB2, PPP1R13B, DCAKD, ATP6V1D, ZMYM2, C6orf62, LAMB1, GABRG2, DTNB, GAP43, ADCY1, SMNDC1, DRD2, RPL39L, CHST3, ADGRE3, EED, C19orf53, BCL7A, ADSS2, ZC2HC1C, PIP4K2B, CLTC, GK,
UBE3B, BTF3P11, PRKACA, HPGDS, JMJD6, KNOP1, CCND2, DPY19L2P2, CHIC2, TENT4A, GART, TGFBR2, AKT1, CHRNA4, KIFBP, RRP12, GUCY1A2, AGGF1, ARHGAP44, TPD52L2, CHMP6, PARM1, HNRNPL, H2AC4, AMD1,
CHD9, FOS, MAPRE3, BAIAP3, TEDC2, IL1B, IL16, CIAO3
